Set: COL4A5
Species: Homo sapiens
Database: Harmonizome dataset LINCS L1000 CMAP CRISPR Knockout Consensus Signatures
Description: collagen, type IV, alpha 5. This gene encodes one of the six subunits of type IV collagen, the major structural component of basement membranes. Mutations in this gene are associated with X-linked Alport syndrome, also known as hereditary nephritis. Like the other members of the type IV collagen gene family, this gene is organized in a head-to-head conformation with another type IV collagen gene so that each gene pair shares a common promoter. Alternatively spliced transcript variants have been identified for this gene. [provided by RefSeq, Aug 2010] (NCBI Entrez Gene Database, 1287)
Link: https://ncbi.nlm.nih.gov/gene/1287
Set type: gene perturbation
Association: gene-gene associations by differential expression of gene A following perturbation of gene B
Measurement: gene expression by L1000 assay

Increased expression (250):
TIMM22, SSBP2, TM4SF1, ARID4A, DKK1, PROM1, PEG3, SLC16A4, G0S2, AK4, LMO2, CTSH, HERPUD1, SERPINE2, OXTR, VCAN, HS2ST1, ALDH7A1, MYBPC1, KRT7, KRT19, HSPA1A, SLC15A2, KCNJ16, GABRP,
TNFAIP6, GLDC, BCAT1, CX3CR1, HS3ST1, ADGRG2, HMGCS1, TREM1, SERPINB2, CDH2, GATM, PNMA2, CHI3L2, TSPYL5, HOMER1, NIBAN1, EYA2, KRT23, TNFSF10, ZMAT3, DHRS2, CD200, ALDH1A2, PTHLH, ADGRL2,
FABP7, GSDME, PLK2, PHLDA1, IRX5, ANXA3, DEFB1, MAOB, ITM2A, CRK, SOBP, FOLR1, KYNU, ANK2, S100A10, SLC7A7, TYMS, DKK2, ARMCX2, GSTM3, PTGS2, SOX11, BEX1, TNFAIP3, TSPAN8,
IER5, NPR3, DRC9, CCDC6, CRYAB, PXDN, EMX2, IL1RAP, OLFML3, PLIN2, PFKP, CLDN10, SELL, AMIGO2, STC2, TFPI, KCNJ15, MEN1, CRABP2, AGT, CNOT4, HNMT, BCL2A1, DIRAS3, TPD52L1,
CALB1, BBOX1, SULT1C2, RASSF2, PCLAF, ARHGEF3, WASF1, GGT1, ABAT, CPD, VTCN1, ADGRE1, DEPTOR, ZNF83, DAPK1, GPX7, SET, PDGFC, FAM168A, ABLIM1, PRPF4, GPC4, SLC35G2, ZNF426, ZNF415,
APOA2, WWTR1, CXCL5, SNAPC1, BTF3P11, TNNT1, IL6ST, DOK5, MMP7, HDDC2, PITX3, TFF2, APOA1, CKS2, TUBB2B, NKX2-2, FEM1C, EFEMP1, GPRC5B, SRPX2, ZBTB10, TOX, IBTK, PLIN3, ANO1,
KL, DARS1, AUTS2, SLC6A14, RAB29, SORD, HAVCR1, DLK1, PRPS2, TBL1X, ANXA5, LOX, FLRT3, FNBP1, NXT2, ARMCX6, HMGN3, CCR7, PENK, GPC3, RBMS1, ACAA1, SRC, KDM3A, TNC,
HSPE1, ZNF468, GAS1, ADO, LDLR, ACOX2, CYP1B1, SCGB2A1, FMO1, CACNA1A, AKAP12, MAPRE1, REV3L, SLC2A10, PPP1R15A, LHFPL2, CFI, CA12, TNFSF4, EEIG1, ADAM12, SPRED2, NRCAM, MYO6, GSTP1,
CHST7, PSMD5, MYO1C, AFP, CTSZ, MEF2A, HSPD1, RABGGTB, NME5, DNAJB6, OGFRL1, LMCD1, FJX1, PBX1, SAT1, NPY, PRKD1, TMCC1, DNAJA3, RAB9A, HMOX1, LILRA2, RAB11FIP1, ATP6V1G1, SIRT3,
MSMO1, ZNF302, CLIC1, MSX1, SCN3A, PITX1, MPPED2, TCAF1, CLEC11A, FBP1, HSF2, WT1, TPM4, JMJD1C, ADM, PTN, CARMIL1, ZBTB38, LSM5, THAP1, CAPRIN1, BMAL2, ZNF665, APOBEC3A, KIF5C

Decreased expression (249):
JCHAIN, OLFM4, GREM1, WDR7, CDH1, PLA2G2A, HLA-DQA1, CLCA1, LCN2, MUC2, KRT20, FASN, A2M, ADAMDEC1, PCK1, H1-2, FIS1, ADH1B, CEACAM7, ITM2C, RGS5, UGT2B17, ZG16, KLRB1, TFF3,
PPP3CA, PRDX2, ATP6V0D1, NFATC3, SELENBP1, MAOA, WFDC1, MAP7, GZMA, CLCA4, NNMT, MMP12, COL6A2, TPSAB1, RNF167, TACC2, CD9, PRKACB, TOX3, SRGN, XPO7, CXADR, SPARCL1, MYH11, BRCA1,
FABP1, MS4A12, GPNMB, KLF5, SNCA, ARG1, ESRP2, SPINK1, MYO1D, LTB, MUC5B, FCGBP, SLC26A3, IL7R, PLA2G7, CD320, DEGS1, PDE2A, KLRK1, CXCL14, PDGFRL, NELL2, PLN, TSPAN4, SDC1,
APOLD1, KIAA0930, SPOCK2, JAG1, FGFR3, FBLN1, C1R, AQP8, RARRES2, TM7SF2, CACNA2D2, GUCA2A, NVL, NUAK1, AQP3, MCOLN1, APMAP, GAS6, RPS4Y1, NOX1, CST7, DNASE1L3, UGT2B15, C4BPA, RNASE1,
CCNB1, TCIM, KRT1, SIK1, NKG7, RTN1, SHC1, OGDH, CTBP2, HMGB3, SOD3, PLAT, ACTG2, PLVAP, ADH1C, PLPP1, PTPRF, COXFA4L2, SPINK4, INA, GCG, CD209, EPHB2, CD177, ARNT2,
DEFA4, SDC2, CRELD2, CCDC86, ATP10B, CFTR, SLAMF7, HYOU1, PALLD, FRZB, ENPP2, CTSK, SCUBE2, LUM, CA4, CCL19, CXCL12, KRT17, C6, EIF2AK2, EGFL7, ADIRF, C3, CD8A, PIEZO1,
SERINC5, ACP5, SNX13, MT1E, CUTA, WWP2, SLC39A8, DSG1, MICALL2, LEFTY1, COL7A1, AGTR1, GPR171, CHN1, HBB, DPY19L1, CCL5, PID1, SLC38A10, TSPAN7, HSD11B2, CCL21, TST, ATP2C2, DAAM2,
BAAT, TENT4A, FGL2, ISG15, FPR3, MTUS1, TOMM40, DSC1, CHST1, REG3A, BANK1, SPINK5, CHP2, H2AZ2, TRPA1, LGALS4, IL1R1, CLDND1, RCAN2, DIPK1A, CWH43, UGP2, RETREG1, BASP1, NARF,
TJP2, MCAM, NR3C1, TPPP, MAB21L2, TRAPPC2L, REG1B, GEM, GPA33, NPRL2, IL2RB, CD8B, SEMA3F, CD72, ITIH5, CEP170B, SEMA3C, SFN, MICU2, ASPN, CHST12, NXPE4, CALD1, TFF1, POU2AF1,
HLA-DPA1, DPT, NSF, AGR2, BEST2, FKBP11, NAPA, TMCC2, SLC20A1, EXPH5, IDH2, TESK1, CCNF, FGL1, KIF22, HPCAL1, NR3C2, IDE, PLXNB1, ST3GAL5, TMEM50B, AHSP, CXCL13, IRF6
